# Dek Over-Expressed Quiescent Vivo GSE120799 1

Organism: Mus musculus
Source: Enrichr library RNAseq Automatic GEO Signatures Mouse
Set type: genes differentially expressed between conditions of a GEO RNA-seq study

Up-regulated or higher (250):
A4galt A930018M24Rik Abca1 Abr Acadl Actc1 Adamts2 Adamtsl4 Adarb1 Adgre5 Adora1 AF529169 Afdn Aff1 Agpat3 Aldh1a2 Ampd3 Angptl4 Ankrd10 Aox1 Arg2 Arid5b Arpp21 Arrdc2 Ass1
Atosa Atp2a3 Atp6v0e Bcl9l Bhlhe41 C1ql3 C920009B18Rik Cables1 Castor2 Casz1 Ccdc141 Ccna2 Cdk5r1 Cenpm Chn2 Chrnd Clspn Cnnm3 Cog4 Col26a1 Col27a1 Col3a1 Col4a1 Col4a2 Col5a2
Col5a3 Col8a1 CR974586.6 Crebrf Cyp39a1 D630039A03Rik Dbn1 Dbp Dcaf12 Cit Dock9 Dok7 Dscam Dusp11 Dusp4 Dyrk1b Ecrg4 Lbp Emp1 Erdr1x Fam193b Fam234a Fbln2 Fbxo32 Fkbp5
Flrt1 Fndc5 Foxm1 Foxo3 Foxp1 Fras1 Frmd4b Fzd4 Gabrr2 Galnt15 Galnt18 Gdf6 Glul Gm11868 Gm12895 Gm12896 Gm13369 Gm13456 Gm17195 Gm43587 Gm45140 Gpt2 Grb10 Greb1 Gria1
H2bc4 Hapln2 Hectd4 Hhip Hip1 Hmcn2 Hpgd Igfbp3 Il11ra2 Il11ra3 Inf2 Inmt Ip6k1 Ip6k2 Kcnk2 Kcnn1 Kif13b Kif18b Kirrel3 Klf13 Klf15 Klf6 Klhdc3 Klhl41 Klk1
Klk1b21 Klk1b24 Klk1b26 Klk1b27 Krt73 Krt76 Lars2 Lrp1 Lrrtm3 Luc7l3 Map3k3 Map3k6 Map4k4 Marchf8 Mc5r Mchr1 Mdga1 Med13l Melk Metrnl Mgp Mgst1 Mmd2 Msc mt-Nd4
mt-Nd5 mt-Nd6 Mtrnr2l7 Mxd4 Mymk Myog Myzap N4bp2 Nefh Net1 Ngrn Nhs Nos1 Npepps Nrip1 Nt5dc3 Ogn Olig1 Omd Osmr Otoa Oxtr Pagr1a Pclaf Pdzrn4
Peds1 Per3 Pfkfb3 Phlda3 Phldb1 Pik3ip1 Plagl1 Plekhm2 Plin5 Pnpla2 Pnpla7 Potefam3e Ppic Ppp2r2c Ppp2r2d Prelp Prss23 Prune2 Tep1 Ptgfr Ptgfrn Pthlh Ptpn1 Qki Rbm24
Rere Retreg3 Rfx1 Rgcc Rassf4 RP23-402O17.1 RP24-267I21.3 Rusc2 Sack1d Serpina3n Serpini1 Sesn3 Setd7 Shc2 Slc25a34 Slc41a1 Slc7a8 Socs2 Sorbs2 Sorbs3 Sparc Sphkap Spock1 Spsb1 Stk11ip
Stmn1 Tef Tent5b Tfdp2 Tmem182 Tmem86a Tmod1 Tmt1a Tnrc18 Tns2 Trp53inp1 Tsc22d3 Ttn Uhrf1 Ulk2 Usp54 Vim Vldlr Vps26b Wee1 Wipi2 Zbtb16 Zcchc24 Zfp592 Zmat3

Down-regulated or lower (250):
Abi3 Ackr3 Acly Actg1 Actn3 Adcy4 Adgre1 Adgrf5 Adgrl4 Adora2a Aif1 Aldh3b1 Amph Ankrd1 Ankrd29 Aph1b Apobr Apol10b Aqp1 Arap3 Arhgap29 Arl5c AU021092 Bcl6 Bin2
Blnk Btk C1qa C1qb C1qc C1qtnf9 C5ar1 C7 Ca12 Cavin2 Cbr2 Ccdc3 Ccdc85a Ccl6 Ccr1 Cd19 Cd209a Cd209b Cd244a Cd300lb Cd48 Cdon Cirbp Clec4a3 Clec4d
Colec11 Coro1a Cpa3 Cpe Csf3r Csgalnact1 Ctsc Cyb5b Cyp1b1 Cyp4b1 Cyp51 Cyth4 Cyyr1 Dcn Ddi2 Dipk2b Dock2 Dpt Edn3 Egfl7 Egr1 Eif4a-ps4 Entpd1 Eps8l2 Errfi1
Esam Etnk2 Exosc2 F13a1 Fabp4 Fam110d Fcer1g Fcgr3 Fcho1 Fdft1 Fdps Fgd5 Flt1 Fmod Fosb Foxred2 Fpr1 Frem1 Gcat Gimap5 Gm13590 Gm14854 Gm5150 Gm5540 Gm5641
Gpihbp1 Gpr37l1 Gpx3 Gvin3 H2-Eb1 H2-Ob Hes5 Hmgcs1 Hrh1 Hsd17b7 Ide Idi1 Ifi205 Ifitm1 Igfbp5 Iglc2 Il10ra Il1b Il1r2 Inpp5d Insig1 Insyn2b Islr Itgax Ivd
Jaml Kank4 Kcna3 Kcnn3 Kdr Kif21b Klhl4 Ksr2 Ldlr Lenep Lilrb4a Lilrb4b Lmo2 Lss Ly6a Ly6c1 Lyz1 Mageb3 Mal Marco Mblac2 Mcemp1 Mefv Meox1 Mmab
Mmp3 Mmp8 Mmrn2 Mrc1 Msmo1 Myct1 Myl9 Myo1f Myo7b Myoc Nfam1 Nos3 Npas2 Nppc Nr4a1 Nsdhl Or51e1 Or51e2 Osgin1 P2ry10 Pabpc5 Parvg Pde4b Phf11b Phyhip
Pianp Pik3cg Pilrb1 Pkm Pld4 Plvap Pola2 Ppp1r14a Mbp Prmt3 Ptprb Rasgrf2 Retnla Rfx4 Rgs14 Rimkla Rnase6 Rnf144a Robo4 RP24-176A1.3 Ryr3 Samsn1 Sash3 Sc5d Scn4b
Sec14l5 Sema3b Sla Sfrp5 Sh3tc1 Sirpb1c Sirpd Slc16a1 Slc26a10 Slc28a2 Slc2a6 Slc38a3 Slfn1 Slfn4 Slpi Spon2 Sqle Srsf6 St6galnac3 Stard4 Stat4 Stra6 Tcirg1 Tecr Thbs2
Thbs4 Tmem178 Tmem255a Tnfrsf13b Tpsb2 Traf2 Treml4 Trim30d Trpc3 Tspan13 Tspan15 Tspan9 Twsg1 Tyrobp Unc93b1 Ushbp1 Vav1 Vinac1 Vtn Vwa1 Wdr43 Wfdc1 Wfdc17 Xrcc6 Zfp566

Study: GSE120799
